Organism: Homo sapiens
Source: Enrichr library Proteomics Drug Atlas 2023
Set type: proteins whose abundance changes after treatment with a compound
Resource: https://www.nature.com/articles/s41587-022-01539-0

Up-regulated or higher (145):
LYST TMEM39B ZXDB EEF2KMT PSTPIP2 ACTN4 VWA5A TCP11L1 NLGN2 TEAD1 BORCS7 MAP4K4 MYO15A PNISR KCTD2 MBNL2 POLE4 BANF1 PTBP1 KCTD6 THG1L MDM4 TRAF3IP2 TPM4 DBI
SGSH GNG5 FAM110A TOMM20 COL17A1 NHP2 FAM162A GID8 SRD5A3 NOVA1 HDAC1 PLCB4 MLLT3 ZNF729 CDPF1 CACNB3 STC2 ABCA3 GLRX CENPM ECM1 B9D1 SH3BP5 SET REXO1
PPFIBP1 HSP90AB1 CDKN1B NABP2 PPP1R11 EAF2 MZT2B JMJD4 GPRC5A MPV17 DYRK2 KLHL20 DENND4B APBB1 DDTL RCBTB1 ZBTB45 PARPBP PWWP2B MRAS PARP8 NEDD8 MAST1 MAN2C1 GLT8D2
ATXN1L KLF3 RBMXL2 ABHD14A PRKRIP1 NOVA2 TNFAIP1 UBE2B CCDC57 KLK7 SF3B5 MED29 GABARAPL1 TCEA3 VMA21 SELENOW TMEM200A HAUS1 INO80D HYPK FAM135A ATP5F1D DCLRE1B TIMM13 FAM241B
PRKCQ CCDC150 BSN SH2B2 ERH CCNF DSTYK ADIRF PCBD2 CDC42 TNNC2 SP100 ZBTB46 PITX2 AP5S1 FAM86B2 CYBA RHOA ITGB2 HMGN2 ZBED8L PFDN1 DNAH6 BRK1 SDCCAG8
CYB5A TLE2 PLA2G4B ULK1 ARL4D SLC12A4 GREB1 METAP2 RPP21 ITGA6 ZNF480 ZNF165 DTWD2 PRR3 SLC25A26 FGD1 CDK11A GNAI1 S100A6 PRDM4

Down-regulated or lower (147):
- ABHD15 (abhydrolase domain containing 15)
- ACSM3 (acyl-CoA synthetase medium chain family member 3)
- ANK2 (ankyrin 2)
- ANKRD10 (ankyrin repeat domain 10)
- APOBEC3G (apolipoprotein B mRNA editing enzyme catalytic subunit 3G)
- ARHGEF19 (Rho guanine nucleotide exchange factor 19)
- ARHGEF3 (Rho guanine nucleotide exchange factor 3)
- ARSD (arylsulfatase D)
- ASB13 (ankyrin repeat and SOCS box containing 13)
- AZI2 (5-azacytidine induced 2)
- BACH2 (BACH transcriptional regulator 2)
- BAHCC1 (BAH domain and coiled-coil containing 1)
- BAIAP2 (BAR/IMD domain containing adaptor protein 2)
- BLOC1S2 (biogenesis of lysosomal organelles complex 1 subunit 2)
- BLOC1S4 (biogenesis of lysosomal organelles complex 1 subunit 4)
- BMP8A (bone morphogenetic protein 8a)
- BORA (BORA aurora kinase A activator)
- BTBD7 (BTB domain containing 7)
- C1D (C1D nuclear receptor corepressor)
- CBR1 (carbonyl reductase 1)
- CCDC110 (coiled-coil domain containing 110)
- CCDC28A (coiled-coil domain containing 28A)
- CCN3 (cellular communication network factor 3)
- CEP70 (centrosomal protein 70)
- CES2 (carboxylesterase 2)
- CHST3 (carbohydrate sulfotransferase 3)
- COL7A1 (collagen type VII alpha 1 chain)
- CR2 (complement C3d receptor 2)
- CRYBG2 (crystallin beta-gamma domain containing 2)
- DCHS1 (dachsous cadherin-related 1)
- DDX46 (DEAD-box helicase 46)
- DNAAF2 (dynein axonemal assembly factor 2)
- DNAJB5 (DnaJ heat shock protein family (Hsp40) member B5)
- DPP4 (dipeptidyl peptidase 4)
- DUS4L (dihydrouridine synthase 4 like)
- EHF (ETS homologous factor)
- ENDOV (endonuclease V)
- EPHX4 (epoxide hydrolase 4)
- ERCC6 (ERCC excision repair 6, chromatin remodeling factor)
- EVL (Enah/Vasp-like)
- F8 (coagulation factor VIII)
- FBXL14 (F-box and leucine rich repeat protein 14)
- FBXO33 (F-box protein 33)
- FCHO1 (FCH and mu domain containing endocytic adaptor 1)
- FGFBP1 (fibroblast growth factor binding protein 1)
- FKBPL (FKBP prolyl isomerase like)
- GMCL1 (germ cell-less 1, spermatogenesis associated)
- GMCL2 (germ cell-less 2, spermatogenesis associated)
- GNAZ (G protein subunit alpha z)
- GPRC5B (G protein-coupled receptor class C group 5 member B)
- HAPLN3 (hyaluronan and proteoglycan link protein 3)
- HLA-F (major histocompatibility complex, class I, F)
- HYAL2 (hyaluronidase 2)
- IFFO2 (intermediate filament family orphan 2)
- IFI30 (IFI30 lysosomal thiol reductase)
- IFT70B (intraflagellar transport 70B)
- IGFBP3 (insulin like growth factor binding protein 3)
- KCNAB1 (potassium voltage-gated channel subfamily A regulatory beta subunit 1)
- KLHL17 (kelch like family member 17)
- KMT2B (lysine methyltransferase 2B)
- LMCD1 (LIM and cysteine rich domains 1)
- LMO4 (LIM domain only 4)
- LRFN3 (leucine rich repeat and fibronectin type III domain containing 3)
- LRFN4 (leucine rich repeat and fibronectin type III domain containing 4)
- LRRC28 (leucine rich repeat containing 28)
- LSM10 (LSM10, U7 small nuclear RNA associated)
- LTN1 (listerin E3 ubiquitin protein ligase 1)
- MFSD8 (major facilitator superfamily domain containing 8)
- MGMT (O-6-methylguanine-DNA methyltransferase)
- NR4A1 (nuclear receptor subfamily 4 group A member 1)
- OSER1 (oxidative stress responsive serine rich 1)
- PAFAH1B2 (platelet activating factor acetylhydrolase 1b catalytic subunit 2)
- PAG1 (phosphoprotein membrane anchor with glycosphingolipid microdomains 1)
- PARD6A (par-6 family cell polarity regulator alpha)
- PCLO (piccolo presynaptic cytomatrix protein)
- PCOLCE2 (procollagen C-endopeptidase enhancer 2)
- PDIK1L (PDLIM1 interacting kinase 1 like)
- PGK2 (phosphoglycerate kinase 2)
- PIP (prolactin induced protein)
- PLD6 (phospholipase D family member 6)
- PLEKHG6 (pleckstrin homology and RhoGEF domain containing G6)
- PRPF40B (pre-mRNA processing factor 40B)
- PTK6 (protein tyrosine kinase 6)
- PXMP4 (peroxisomal membrane protein 4)
- RAB26 (RAB26, member RAS oncogene family)
- RAB3D (RAB3D, member RAS oncogene family)
- RAET1G (retinoic acid early transcript 1G)
- RBL2 (RB transcriptional corepressor like 2)
- RBM20 (RNA binding motif protein 20)
- RGPD2 (RANBP2 like and GRIP domain containing 2)
- RNF19B (ring finger protein 19B)
- RNF41 (ring finger protein 41)
- ROGDI (rogdi atypical leucine zipper)
- RPP25 (ribonuclease P/MRP subunit p25)
- S100A14 (S100 calcium binding protein A14)
- SARDH (sarcosine dehydrogenase)
- SBSN (suprabasin)
- SH2B3 (SH2B adaptor protein 3)
- SH3TC1 (SH3 domain and tetratricopeptide repeats 1)
- SLC1A1 (solute carrier family 1 member 1)
- SLC35B1 (solute carrier family 35 member B1)
- SLC71A2 (solute carrier family 71 member 2)
- SLC9A6 (solute carrier family 9 member A6)
- SMIM19 (small integral membrane protein 19)
- SMTN (smoothelin)
- SNX33 (sorting nexin 33)
- SPIDR (scaffold protein involved in DNA repair)
- STYX (serine/threonine/tyrosine interacting protein)
- SUSD1 (sushi domain containing 1)
- SYNE4 (spectrin repeat containing nuclear envelope family member 4)
- SZT2 (SZT2 subunit of KICSTOR complex)
- TANK (TRAF family member associated NFKB activator)
- TATDN2 (TatD DNase domain containing 2)
- TEN1 (TEN1 subunit of CST complex)
- TENT5A (terminal nucleotidyltransferase 5A)
- THEMIS2 (thymocyte selection associated family member 2)
- TLE5 (TLE family member 5, transcriptional modulator)
- TMEM248 (transmembrane protein 248)
- TRIM39 (tripartite motif containing 39)
- TRPM4 (transient receptor potential cation channel subfamily M member 4)
- TSC22D2 (TSC22 domain family member 2)
- TSPAN6 (tetraspanin 6)
- TTLL4 (tubulin tyrosine ligase like 4)
- TTN (titin)
- TUBAL3 (tubulin alpha like 3)
- TXNDC15 (thioredoxin domain containing 15)
- TYSND1 (trypsin like peroxisomal matrix peptidase 1)
- VGF (VGF nerve growth factor inducible)
- WDR5B (WD repeat domain 5B)
- WSB1 (WD repeat and SOCS box containing 1)
- XIRP2 (xin actin binding repeat containing 2)
- ZBED6 (zinc finger BED-type containing 6)
- ZBTB4 (zinc finger and BTB domain containing 4)
- ZBTB49 (zinc finger and BTB domain containing 49)
- ZC3H6 (zinc finger CCCH-type containing 6)
- ZG16B (zymogen granule protein 16B)
- ZNF226 (zinc finger protein 226)
- ZNF341 (zinc finger protein 341)
- ZNF555 (zinc finger protein 555)
- ZNF600 (zinc finger protein 600)
- ZNF611 (zinc finger protein 611)
- ZNF711 (ZFX family zinc finger ZNF711)
- ZNF724 (zinc finger protein 724)
- ZNF776 (zinc finger protein 776)
- ZNF799 (zinc finger protein 799)
- ZNF839 (zinc finger protein 839)
- ZSCAN29 (zinc finger and SCAN domain containing 29)

Gene list: Octreotide
